Organism: Homo sapiens
Source: Harmonizome dataset LINCS L1000 CMAP Chemical Perturbation Consensus Signatures
Set type: small molecule perturbation
Association: gene-small molecule associations by differential expression of gene following small molecule perturbation
Measurement: gene expression by L1000 assay

Increased expression (181):
TIMM17B, MMD, C4BPB, FER, ALDH6A1, TSPAN3, NUP93, KCTD9, AOPEP, RPL15, LUC7L2, ABAT, UBE2V1, NAPG, VAMP7, GLB1, PAPSS1, MFAP4, PBK, HACD2, MBD1, ATXN3, CDO1, SLC19A2, ATP6V0B,
GLT8D2, OSBPL9, PIGA, IL6ST, SNRNP27, PQBP1, HADHA, CCDC69, PLA2G2A, KIN, ABHD3, DCLRE1C, POP5, ACVR1B, NHS, TPP2, MDH1, MBIP, POLR2K, FGL1, TSG101, NKTR, EBAG9, CCDC92, PIGN,
INTS12, PKIA, SERPINA10, PLPPR4, CRYBG3, WIF1, NAAA, PRKAA1, PHTF2, ATP6V1C1, ARHGAP5, RPS27L, PROS1, ATP6AP1, OTULINL, EAPP, APOB, SCN5A, C2orf72, SNX2, VBP1, MEX3C, ATF2, EBF2, MUC13,
ZBTB11, COX6C, APOH, MAD2L1BP, TMEM164, RPS6KA3, IMPA1, TSPAN8, IFT25, AKAP11, BCAP31, DYNC1LI1, EMC2, HSPBAP1, PJA2, UBE2N, BEST1, ZNF706, MRE11, COX5B, CHPT1, RAB5A, SPINK1, PCK1, SNRPG,
NOAZFP, DSG2, DYNLT3, CAB39, MAB21L2, NEK7, WDR48, DECR1, GTF3C3, TMEM59, SLC4A1AP, ELOC, FKBP3, MPC1, RANBP9, H2AC6, NAALAD2, COL14A1, WSB2, CPB2, DMTF1, CRIPT, VPS13A, SERPINA6, FAT4,
HAT1, UBE2B, ACTR6, SLIT2, FMR1, ZC2HC1A, TTR, SHOC2, ACSL3, CEMIP2, CHMP2B, KCNK1, NSG2, TAB2, SNAP23, DPM1, RAB11FIP1, PIGH, CTNS, DIABLO, SNRPB2, SDF2, CMC2, PPIH, PEX11B,
NRBF2, ATP6V1H, GAS7, LRRFIP2, LAPTM4A, MRPS31, KIFBP, PRP4K, PSMD10, FN3KRP, VPS54, PKN2, TMUB2, CEPT1, MON2, RMDN1, MPPE1, SAR1B, COPS8, TFG, IGF1, PDCD4, GABARAPL2, RAB4A, APOC3,
VPS13B, APOA1, SEL1L, ATP2A2, SECISBP2L, LGALSL

Decreased expression (246):
E2F4 ZNF74 PPFIA4 DNAJC11 UCP1 NUFIP1 ZNF507 LRRC37A4P ZNF702P SFI1 MRM3 DNMT3L QTRT1 KANK1 ACADVL AZU1 NPRL3 NSUN5 GDF3 CSF3R ZNF93 FAM90A1 TMEM147-AS1 HOMER3 S100A8
CES3 MED15 GGT1 TNFRSF1A LRRN2 ZNF34 LDHB KRT32 IL2RB RASGRP1 WDR74 LONP1 CDK3 ANKRD6 CEBPD ERN1 ANKRD34C GTPBP10 MICAL3 RAB36 ATP5F1D PRL BRD4 SMARCB1 CLUH
CYP26A1 VARS1 KAT2A TMEM161A RYR3 NSUN5P1 HSF1 FAM120C CTDNEP1 B3GALT5 GYPC ADM LMNB2 SIPA1 DENND2D CPSF1 TKFC RNASE2 YWHAE UBXN6 PIK3R5 GFI1B CST7 MZF1 PPAN
KCNN2 BCO1 SRRM2 DESI1 EIF4ENIF1 PIGQ E4F1 SNU13 GABRA6 NCR3 DOHH TLE2 GABRB2 TRAPPC9 UBE2L3 ZNHIT2 MOGS PRR5 PRR14 TLN1 CYP2A6 HMGA1 H2AX PHB2 REX1BD
TAB1 VAV3 TRPV6 DNAAF5 ANGPTL4 TMEM158 BTBD2 EPB41 PIEZO1 ILF3 GJA1 MRPS34 LAG3 ZBTB17 MCHR1 PRKCSH TLE5 ARHGEF16 HMBS BARX1 KIAA1614 MAPK11 EIF2D THOP1 KRT36
GRIN2B FGF4 SLC6A8 POLRMT SFXN1 IFNA7 B4GALT5 JHY SLC16A3 ERBB4 PRF1 GALNT14 RPRM PPIL2 B3GALT1 MAP2K2 ANAPC2 TAF5L CABIN1 MC2R MYO3A PMM2 BCR GGA1 TOP3B
GPR132 DEXI HTR6 SLC25A22 KRI1 ADAM30 GGTLC1 HIP1R FOXM1 COL1A2 RFX1 PITPNC1 IFNA10 QSOX1 INPP5D PATZ1 CNNM1 RPS28 MNX1 MCAT HSF4 FOXH1 MPST RHOT2 ADORA1
ZFP2 APBA2 DGCR8 MMP12 ZNF253 IFNA21 CAPN6 FOXE3 TMEM147 SLC47A1 ANXA1 P2RY1 LPCAT1 CDCP1 SF3A2 RNF208 LY6G5C AKT2 OTUB1 IL4R UBE2G1 MPO DEPDC5 ZNF787 CDK10
KCNJ5 MLST8 NAA80 SAMM50 PTPN7 MGRN1 DDX47 CXCL5 HGS HCN4 RHBDD3 PSG9 RBM8A LRRC47 MRPS14 PPDPF POLDIP3 MOS BMP7 LAMA5 TOR3A PRTN3 GUCY2F FKBP8 OSM
ATF7IP CYP11B1 PLEKHG3 APOBR GGA2 TACR1 SLC14A1 KLRG1 SNAPC4 TOR4A TNP2 TEAD4 ABCC8 ITGA3 CLXN RAD23A PILRB NPEPL1 NINL OLIG2 RNF40

Set: BRD-K79748783
